Gene set: CRCGN015_MCF10A_48H:K06
Species: Homo sapiens
Database: Harmonizome dataset Carcinogenome Chemical Perturbation Carcinogenicity Signatures
Description: dimethoxane 10.98 um perturbation at 48 h in MCF10A (Carcinogenome)
Set type: small molecule perturbation
Association: gene-small molecule perturbation associations by differential expression of gene following small molecule perturbation
Measurement: gene expression by L1000 assay

Increased expression (14):
HBA1 SLC37A4 MCOLN1 WIF1 KDM5D CXCR4 EIF1AY CD5L DDX3Y BCL7A PNPLA6 TRAP1 LZTFL1 TAC4

Decreased expression (12):
- CRK (CRK proto-oncogene, adaptor protein)
- ADI1 (acireductone dioxygenase 1)
- BAG3 (BAG cochaperone 3)
- NCK1 (NCK adaptor protein 1)
- FOXJ3 (forkhead box J3)
- FASTKD5 (FASTK mitochondrial RNA regulator 5)
- AKIRIN1 (akirin 1)
- PIAS3 (protein inhibitor of activated STAT 3)
- TCIM (transcriptional and immune response regulator)
- ITGAV (integrin subunit alpha V)
- CALCB (calcitonin related polypeptide beta)
- USP9X (ubiquitin specific peptidase 9 X-linked)
